Ligands Encoding Genes Enriched In Neurons PMID25186741
Mus musculus, Enrichr library HDSigDB Mouse 2021

Study: PMID:25186741
Set type: gene signatures collected for Huntington's disease research
Resource: https://www.hdinhd.org/

Genes (18):
Vstm2l, Cx3cl1, Cck, Nppc, Vstm2a, Sst, Dkk3, Cxadr, Olfm1, Igfbpl1, Npy, Chgb, C1qtnf4, Scg2, Resp18, Reln, Vgf, Col6a2
